Hedgehog Stroma Subtype Bladder GSE129441 5
Mus musculus, Enrichr library RNAseq Automatic GEO Signatures Mouse

Study: GSE129441
Set type: genes differentially expressed between conditions of a GEO RNA-seq study

Up-regulated or higher (250):
Aff3, Wfikkn2, Smoc2, Tex13b, Adamtsl1, Noct, Vmn2r-ps11, Npy1r, Tll1, Lrp3, Fzd3, Psd3, Reps2, Hgf, Serpina3c, Ccng1, Scn7a, Efcab3, Hmgcs2, Hif3a, 3830403N18Rik, Psg23, Bbs2, Arhgap20, Ryr3,
Ces5a, Kctd12b, Smc1b, Atp2b4, Gm2011, Serpina3m, Pla2r1, Dpep1, Kansl2-ps, Gm6641, Raver2, Zswim5, Fgl1, Tuba3b, Sgip1, Rhox2a, Gm14300, Kit, Gm11427, RP23-202K1.1, Timp4, Abca8a, Arhgap26, Gm15280, Cela1,
Pdgfra, Scara5, Gnat3, GM10040, Dio2, Ppp1r3b, Xlr4b, Lrrn1, Zbtb16, Kcnq3, Adgrd1, Rab3gap1, Oas3, Peli2, Mmp19, Efhb, Sohlh2, Trap1a, Dazl, Sp110-ps1, Itih4, Kng2, Rbfox3, Espn, Ifi213,
RP23-116P5.1, Pde3a, Xk, Eif1ad7, Clmp, Gdpd3, Naalad2, Sele, Cd55, Vmn2r96, Dnah8, Cfd, GM9864, Boc, Xlr4a, Pcdh20, Pira2-ps2, Ugt2b34, Itpkb, Slc4a4, Fbln1, Calcrl, Kcnn3, Rab27b, Gm16570,
Ccdc60, Gabra3, Steap4, Cyp4a10, Cmc2, Cyp2a5, Gm17131, Nopchap1, Zfp972, Cyria, Mov10l1, Hsd11b1, Xlr3b, Kng1, Otogl, G430049J08Rik, Cdh19, Hmcn1, Cyp2e1, Xlr3c, Ppara, Tm9sf5, Mrgprx2, Myo5c, Ace,
Slc38a6, Ksr1, Gm10693, Col6a5, Dcaf8l, Ppp1r12a, Hoxc9, Adam23, C3, BC035947, Plag1, Bend2, Suv39h2, Unc5c, Skint2, Atp2a3, Arhgef18, Hmcn2, Slit3, Rgs7bp, Rbmyf9, Klhl4, Nrxn3, Rbpms, Acsm3,
Uba1y, B3gnt5, Tmem100, Muc5b, Kif24, Satb1, C7, Cntn5, Akr1c21, Nid1, Slc25a31, Slc47a1, Cfap74, Cntn3, Slc25a21, Cyp2c55, Psma8, Ugt2b35, Armh4, Pax6, Htra4, Gm20796, Olfm4, Ankfn1, Klrb1b,
Mmrn1, Tex19.1, Xlr3a, Stx18, Sorbs1, Dapk1, Erdr1x, Dtx3l, Adamts20, Itga1, Runx1t1, Prickle1, Usp9y, Gramd1c, Tfpi, Adamts13, Nbl1, Lama2, Syce1, Gm18588, Aim2, Zfp37, Aoc1, Stag3, Cep19,
Cntn1, Heg1, Pde4d, Clstn3, Gfpt2, Clvs1, Prrg3, Kyat3, Apod, Frem1, Rpl39l, C4b, Xlr4c, Lrch2, Serpinb1c, Rps4l, Nfasc, Scube2, Wdr31, Mnd1, Ms4a4d, Kif13b, Gpam, Rhox5, Zfp575,
Plin4, Pde10a, Clec3b, Cidec, Frmd5, Rhoj, Slco1a6, Rnase2a, Reln, Xlr5a, Tnxb, Stab2, Spib, Lbp, Tmcc3, Cadm3, Cygb, H2-T27, Scn3b, Rhox6, Glp2r, Rgs17, Grb10, Pcdhga4, Ifi208

Down-regulated or lower (250):
Commd9, Selenoh, Rce1, Pwp2, Gm8172, Txndc15, Tkt, Amy1, Fastk, Tmem214, Rbfa, Ran, Tmem259, Fhod1, Aarsd1, 2310011J03Rik, Pepd, Mrpl40, Mapre3, Pmf1, Scpep1, Slc46a1, Idh3g, Reep5, Cactin,
Wdr18, Pef1, Fdps, Gtf3a, Srsf2, Ptov1, Pycr2, Rgs14, Gnas, Ap1s1, Pbdc1, Acat2, Cnot9, Wdr83os, Med25, Mrps15, Ppp1ca, Fh1, Edf1, H2az1, Tufm, Ruvbl2, Hdac3, MARC2, Pih1d1,
Wdr55, Polr1g, Pabpc4, Gm12693, Retsat, Gpc1, Fen1, Homer3, Hddc2, Slc25a39, Nfu1, Ube2m, Cdk10, Mief2, Ttc13, Lrrc41, BC003965, Nabp2, Hirip3, Gtf2h4, Aup1, Ywhaq, Prdx1, Prpf19, Stx4a,
Banf1, Ilf2, Idh2, Uap1l1, Gm10036, Bri3bp, Phb2, Naa12, Tle5, Tsen34, Selenow, Knstrn, Bcap31, Tnfaip8l1, Mdh2, Eef1d, Mrps24, Lars1, Atp5f1b, Msto1, Ppia, Slc25a11, Preb, Gadd45gip1, Abhd17a,
Sac3d1, Timm13, Aprt, Phgdh, Rad9a, Pea15a, Ddx56, Arpc4, Atp5if1, Lrfn4, Naxe, Tecr, Chek2, Galc, Gm12254, Myo18a, Ndufb8, Mrpl51, Apip, Cdca3, Uqcc6, Zfp276, Ropn1l, Lsm4, Hcfc1r1,
Psmf1, Gnb2, G6pc3, Cfl1, Prdx2, Gm9843, Pygo2, Washc1, Map2k2, Gpx4, Ddx39a, Kpna2-ps, Ctbp1, Prcc, Spp1, Hspbp1, Cpne1, Pcyt1b, Dhfr, Pttg1, Brk1, Vps35l, Ube2s, Tmem120a, Kifc5b,
Gcsh, Coro1b, Gm9531, Napa, Eme1, Cd59b, Atp5f1d, H2ac10, Ap2m1, Hars1, Repin1, Nenf, Cdk4, Gm13123, Nme1, Hadh, Nsfl1c, Comtd1, Jpt1, Oaz1, Serpinc1, Arpc1b, Sh3bgrl3, Men1, Tcf19,
Lage3, Dcstamp, Tmem256, Stk11, Lin37, Ddx41, Mrpl42, Plp2, Nadsyn1, Ndufs7, Cyp4f18, Polrmt, Gm12191, Qdpr, Nop56, Slc35e4, Acd, Hsd17b4, Dap3, Trap1, Fkbp4, Pold2, Snrpa, Anapc15, Mad2l1bp,
Cenpk, Hsd17b10, Polr2g, Thop1, Ccnf, Atp5f1a, Fbxl2, Aldh16a1, Tmem97, Haus1, Psma7, Naa10, Ptpa, Ubqln4, Immt, Telo2, Pebp1, Timm50, Tada2a, Ahcyl, Rpp30, Rpl21-ps8, Ppp1r14b, H3f3c, Gm6158,
Tomm40, Zfp511, Hmces, Gmds, Rnf187, Rnaseh2a, Txnl4a, Mpnd, Rpp40, Epn1, Dcakd, Dctpp1, Polr2e, Sin3b, Rplp0, Nutf2-ps1, Mlf2, Zdhhc16, Pola2, Mrps11, Asf1b, Nme2, Retreg2, Smg5, Cct7
